CPC006 CL34 6H-mw-ras12-10.0
Homo sapiens, Enrichr library LINCS L1000 Chem Pert

Set type: genes differentially expressed after treatment with a drug or compound
Resource: https://clue.io/

Up-regulated or higher (109):
ABHD2 ACADL ACSBG1 ADCYAP1 ADH5 AGK AKAP13 AKAP8L ALDH9A1 ALDOA ALDOB AMT AMZ2 ANKRD12 APBB2 APEH APOB ARHGAP15 ARHGAP25 ARID1A ARPC4 ASF1A ASMT ATG9A ATP13A1
ATP2A3 ATP2B1 AURKA B3GALT1 BCLAF1 BNC2 BOP1 BRD4 C6orf62 CA5BP1 CARMIL1 CASKIN2 CASP10 CCDC91 CCNF CCR9 CD81 CDH4 CDKN2A CEP97 CFH CGGBP1 CHRNB1 CLEC1B CLN3
CMAS CNOT3 CNOT8 CORO1A CPS1-IT1 CRB1 CREB3L1 DDX27 DNAI2 DPM2 DTL EDA EP300 EPB41L2 EPS8 ERAP1 ERGIC3 FZD1 GATA3 GBE1 GNG5 HCG4 HEMK1 HLF HLTF
HMG20B HSPG2 HSPH1 IFI44L IL27RA INTS3 ITGB3 JPT2 LAP3 LHX1 LSM14A MELK NMT1 NPBWR2 NPHS1 NPHS2 NR0B1 NR2F6 PHGDH PMP22 PMPCA PNLIPRP2 PTK2B RARB SH3BP5
SLC35F6 SMC1A ST3GAL6 SYNGR3 TESK1 TMEM258 YJU2 ZNF586 ZSWIM1

Down-regulated or lower (50):
- DTNA (dystrobrevin alpha)
- CPOX (coproporphyrinogen oxidase)
- HAVCR1 (hepatitis A virus cellular receptor 1)
- ZNF83 (zinc finger protein 83)
- EFHD1 (EF-hand domain family member D1)
- EHBP1 (EH domain binding protein 1)
- LILRB3 (leukocyte immunoglobulin like receptor B3)
- ELSPBP1 (epididymal sperm binding protein 1)
- ARHGAP19 (Rho GTPase activating protein 19)
- GM2A (ganglioside GM2 activator)
- FEZ2 (fasciculation and elongation protein zeta 2)
- C2CD5 (C2 calcium dependent domain containing 5)
- MLEC (malectin)
- ITGB4 (integrin subunit beta 4)
- GNL3L (G protein nucleolar 3 like)
- LPGAT1 (lysophosphatidylglycerol acyltransferase 1)
- ZNF132 (zinc finger protein 132)
- ODR4 (odr-4 GPCR localization factor homolog)
- PBX1 (PBX homeobox 1)
- CHAC1 (ChaC glutathione specific gamma-glutamylcyclotransferase 1)
- KCNMA1 (potassium calcium-activated channel subfamily M alpha 1)
- AAGAB (alpha and gamma adaptin binding protein)
- RBKS (ribokinase)
- LHCGR (luteinizing hormone/choriogonadotropin receptor)
- MSRA (methionine sulfoxide reductase A)
- ZNF821 (zinc finger protein 821)
- ASB4 (ankyrin repeat and SOCS box containing 4)
- LMX1B (LIM homeobox transcription factor 1 beta)
- GRID2 (glutamate ionotropic receptor delta type subunit 2)
- PARM1 (prostate androgen-regulated mucin-like protein 1)
- NHLRC2 (NHL repeat containing 2)
- MPZL1 (myelin protein zero like 1)
- MRPL15 (mitochondrial ribosomal protein L15)
- ABCC8 (ATP binding cassette subfamily C member 8)
- BECN1 (beclin 1)
- DEFB1 (defensin beta 1)
- COPS7B (COP9 signalosome subunit 7B)
- PIN1P1 (peptidylprolyl cis/trans isomerase, NIMA-interacting 1 pseudogene 1)
- SCRN1 (secernin 1)
- NUDT9 (nudix hydrolase 9)
- PTPN21 (protein tyrosine phosphatase non-receptor type 21)
- TDRD3 (tudor domain containing 3)
- PCDHA10 (protocadherin alpha 10)
- FZR1 (fizzy and cell division cycle 20 related 1)
- TJAP1 (tight junction associated protein 1)
- ARHGAP22 (Rho GTPase activating protein 22)
- PMEPA1 (prostate transmembrane protein, androgen induced 1)
- NUBP2 (NUBP iron-sulfur cluster assembly factor 2, cytosolic)
- CD36 (CD36 molecule (CD36 blood group))
- APOA1 (apolipoprotein A1)
